Organism: Homo sapiens
Source: Enrichr library LINCS L1000 Chem Pert
Set type: genes differentially expressed after treatment with a drug or compound
Resource: https://clue.io/

Up-regulated or higher (12):
ZSWIM1, ERG28, TP53, GALR2, ACKR4, ATP2B1, ARID1A, ALOX5AP, C6orf47, DYRK1B, CRKL, IDH2

Down-regulated or lower (68):
- ACTR5 (actin related protein 5)
- ADAM5 (ADAM metallopeptidase domain 5 (pseudogene))
- ADCY1 (adenylate cyclase 1)
- ADGRB1 (adhesion G protein-coupled receptor B1)
- ADGRE3 (adhesion G protein-coupled receptor E3)
- AK2 (adenylate kinase 2)
- AMD1 (adenosylmethionine decarboxylase 1)
- ANO10 (anoctamin 10)
- APEH (acylaminoacyl-peptide hydrolase)
- ARHGAP28 (Rho GTPase activating protein 28)
- ARL1 (ARF like GTPase 1)
- ARMC8 (armadillo repeat containing 8)
- ASNS (asparagine synthetase (glutamine-hydrolyzing))
- ATP6V1D (ATPase H+ transporting V1 subunit D)
- BAD (BCL2 associated agonist of cell death)
- BAHD1 (bromo adjacent homology domain containing 1)
- BCAR3 (BCAR3 adaptor protein, NSP family member)
- BCL6 (BCL6 transcription repressor)
- C7 (complement C7)
- CCKBR (cholecystokinin B receptor)
- CHRNA4 (cholinergic receptor nicotinic alpha 4 subunit)
- CLN5 (CLN5 lysosomal BMP synthase)
- CNOT4 (CCR4-NOT transcription complex subunit 4)
- DCAKD (dephospho-CoA kinase domain containing)
- DDX5 (DEAD-box helicase 5)
- DEGS1 (delta 4-desaturase, sphingolipid 1)
- DUSP3 (dual specificity phosphatase 3)
- EED (embryonic ectoderm development)
- EFCAB14 (EF-hand calcium binding domain 14)
- FGFR2 (fibroblast growth factor receptor 2)
- FOLH1 (folate hydrolase 1)
- FUT2 (fucosyltransferase 2 (H blood group))
- GABRG2 (gamma-aminobutyric acid type A receptor subunit gamma2)
- GPX7 (glutathione peroxidase 7)
- GUCY1A2 (guanylate cyclase 1 soluble subunit alpha 2)
- IER3IP1 (immediate early response 3 interacting protein 1)
- IL1B (interleukin 1 beta)
- ITCH (itchy E3 ubiquitin protein ligase)
- ITGA2B (integrin subunit alpha 2b)
- KCND3 (potassium voltage-gated channel subfamily D member 3)
- KIFBP (kinesin family binding protein)
- LAGE3 (L antigen family member 3)
- MYL9 (myosin light chain 9)
- NAV2 (neuron navigator 2)
- NPEPL1 (aminopeptidase like 1)
- NQO2 (N-ribosyldihydronicotinamide:quinone dehydrogenase 2)
- OPLAH (5-oxoprolinase, ATP-hydrolysing)
- OXCT1 (3-oxoacid CoA-transferase 1)
- PAFAH1B3 (platelet activating factor acetylhydrolase 1b catalytic subunit 3)
- PAGR1 (PAXIP1 associated glutamate rich protein 1)
- PHC1 (polyhomeotic homolog 1)
- PKLR (pyruvate kinase L/R)
- PLSCR2 (phospholipid scramblase 2)
- PLXNA1 (plexin A1)
- PSME2 (proteasome activator subunit 2)
- PTPRC (protein tyrosine phosphatase receptor type C)
- REEP4 (receptor accessory protein 4)
- RPA1 (replication protein A1)
- RPL18 (ribosomal protein L18)
- RREB1 (ras responsive element binding protein 1)
- RRP8 (ribosomal RNA processing 8)
- SIKE1 (suppressor of IKBKE 1)
- SLC29A1 (solute carrier family 29 member 1 (Augustine blood group))
- SSTR3 (somatostatin receptor 3)
- STAT5B (signal transducer and activator of transcription 5B)
- TGFBR2 (transforming growth factor beta receptor 2)
- TIMM17B (translocase of inner mitochondrial membrane 17B)
- TRAM2 (translocation associated membrane protein 2)

Set: CPC014 VCAP 24H-g-221-10.0
